Gene set: srf_17591768_igmpos_igdpos_b_cells_lof_mouse_gpl339_gds2805
Species: Mus musculus (genes given as human orthologs)
Database: Harmonizome dataset GEO Signatures of Differentially Expressed Genes for Transcription Factor Perturbations
Study: GDS2805
Link: http://www.ncbi.nlm.nih.gov/geo/query/acc.cgi?acc=GDS2805
Set type: transcription factor perturbation
Association: gene-transcription factor associations by differential expression of gene following perturbation of transcription factor
Measurement: gene expression by microarray

Increased expression (51):
- GJB5 (gap junction protein beta 5)
- UBR2 (ubiquitin protein ligase E3 component n-recognin 2)
- SLC52A2 (solute carrier family 52 member 2)
- FOXO4 (forkhead box O4)
- TRAPPC4 (trafficking protein particle complex subunit 4)
- PRPF31 (pre-mRNA processing factor 31)
- ANKRD28 (ankyrin repeat domain 28)
- RAB33B (RAB33B, member RAS oncogene family)
- CASP9 (caspase 9)
- SLURP1 (secreted LY6/PLAUR domain containing 1)
- TUFM (Tu translation elongation factor, mitochondrial)
- CLCC1 (chloride channel CLIC like 1)
- OPN1MW (opsin 1, medium wave sensitive)
- CDCA3 (cell division cycle associated 3)
- NMNAT1 (nicotinamide nucleotide adenylyltransferase 1)
- PLSCR3 (phospholipid scramblase 3)
- TOP1MT (DNA topoisomerase I mitochondrial)
- DDX19B (DEAD-box helicase 19B)
- AHCTF1 (AT-hook containing transcription factor 1)
- EXOSC1 (exosome component 1)
- OR2H2 (olfactory receptor family 2 subfamily H member 2)
- TERF2IP (TERF2 interacting protein)
- EPHA3 (EPH receptor A3)
- BPIFB1 (BPI fold containing family B member 1)
- LRP2 (LDL receptor related protein 2)
- BHLHA15 (basic helix-loop-helix family member a15)
- ZCCHC3 (zinc finger CCHC-type containing 3)
- SPINT2 (serine peptidase inhibitor, Kunitz type 2)
- STBD1 (starch binding domain 1)
- KRT8 (keratin 8)
- IGHG3 (immunoglobulin heavy constant gamma 3 (G3m marker))
- SUV39H2 (SUV39H2 histone lysine methyltransferase)
- TINAG (tubulointerstitial nephritis antigen)
- PCYOX1 (prenylcysteine oxidase 1)
- MDFIC (MyoD family inhibitor domain containing)
- SPRR3 (small proline rich protein 3)
- CEP57L1 (centrosomal protein 57 like 1)
- GSTO1 (glutathione S-transferase omega 1)
- HLA-A (major histocompatibility complex, class I, A)
- TBC1D23 (TBC1 domain family member 23)
- RESP18 (regulated endocrine specific protein 18)
- EEIG1 (estrogen-induced osteoclastogenesis regulator 1)
- SLC7A6 (solute carrier family 7 member 6)
- MAP2K5 (mitogen-activated protein kinase kinase 5)
- TAX1BP3 (Tax1 binding protein 3)
- SETD4 (SET domain containing 4)
- NAP1L4 (nucleosome assembly protein 1 like 4)
- KIAA1191 (KIAA1191)
- PDSS1 (decaprenyl diphosphate synthase subunit 1)
- KANSL1L (KAT8 regulatory NSL complex subunit 1 like)
- ABHD17C (abhydrolase domain containing 17C, depalmitoylase)

Decreased expression (89):
GZMH, EPHA8, TFAP2C, GATAD1, RBPMS, WWC1, SYNJ2, SOCS3, PLEKHA4, GCC2, PREB, CFTR, PMEPA1, NRBP1, HHIP, DZIP1, MEPCE, RAB14, ANO10, CLEC1B, CLGN, HIRA, TCP11, ACTR2, RAD54L,
MARCKS, CUX1, HAPLN1, MIOX, GSPT1, SEMA7A, KCNQ2, PGD, YPEL1, ENTR1, STAG2, MAPK10, EVI5, SERAC1, PSMD13, C1R, CACNB1, TUBGCP4, ANXA6, PTMA, PASK, MAP7, EHD1, PCK2, MYO5B,
DCAF11, AKR1B10, NUCLEOLIN, CHCHD10, FOLH1, PTH1R, IL36RN, CTSE, TRABD, PDLIM5, OLA1, NECAP2, RPL18, CNN2, IER3IP1, FBXO22, ALKBH4, BET1L, OAZ2, SDC2, EIF2S3, RBFOX2, NRK, TOB2, FUT1,
ARNT2, HLTF, KHDRBS1, POLG, MRPL19, SIPA1L2, NUDT14, PTPN9, ZDHHC14, EHBP1L1, TRAF3, ABHD12, MTF1, DCAF8
